BRD-K17497770_-666_MCF7_24.0_h_10.0_um
Homo sapiens, Harmonizome dataset LINCS L1000 CMAP Signatures of Differentially Expressed Genes for Small Molecules

Set type: small molecule perturbation
Association: gene-small molecule associations by differential expression of gene following small molecule perturbation
Measurement: gene expression by L1000 assay

Increased expression (36):
1060P11.3 ABCB6 ABCC3 ABHD4 ADM AKR1B10 AKR1C1 ALDH3A1 ASS1 CCDC86 CDKN2A CHI3L1 CLU EMC3 EPAS1 EPHX1 GCLM HMOX1 HSPA6 NRCAM NUCB2 PLA2G4A RGCC S100A12 S100A7
S100A8 S100A9 SHB SLC2A5 SLC6A8 SLC7A11 SUSD4 TRIM16 TXNRD1 VAMP1 ZNF91

Decreased expression (27):
AGR2, ALCAM, ANK3, CCNA2, CDK1, CDK6, CEACAM6, CHRDL1, CYFIP2, DLC1, ELF3, ENC1, EPCAM, EVL, FERMT2, ID2, KRT19, NR2F2, PAICS, PDGFC, PLS1, STK26, STMN1, TACSTD2, TOP2A,
UBE2C, WFDC2
